CH-223191
Homo sapiens, Enrichr library LINCS L1000 Chem Pert Consensus Sigs

Set type: genes differentially expressed after treatment with a drug or compound
Resource: https://maayanlab.cloud/sigcom-lincs/#/Download

Up-regulated or higher (243):
ABCC10, ACADVL, ACSL1, ACTN1, ACTN4, ADA2, ADAM19, AGRN, ALCAM, ALDH2, AMIGO2, AMPD3, ANXA3, APLP2, APOA2, APOBEC3B, ARG1, ASNS, ATP11B, ATP2A3, AXL, BASP1, BAX, BNC2, CALD1,
CALML5, CAPNS1, CBS, CDCP1, CDK14, CEBPG, CHI3L1, COL18A1, COL1A1, COL6A2, COMT, CORO1C, CPB1, CRISP3, CSF2RB, CSF3R, CST7, CSTA, CTNNAL1, CTSZ, CTTN, CUX1, DAP, DCUN1D4, DDAH1,
DDT, DGKZ, DHCR7, DLD, DLG1, DMD, DNAJA3, DNAJC7, DSP, DUSP5, DUSP6, EDEM1, EGR1, EIF5A, ELANE, ENO2, ENTPD1, ENTPD4, EOGT, EPB41L4B, EPCAM, EXT1, F12, FASN, FBN1,
FBN2, FCER1G, FCN1, FLG, FLNB, FOS, FOXM1, FRY, GADD45A, GALNT3, GALNT7, GANAB, GATA2, GC, GNAQ, GPER1, GPI, GRB10, HAPLN1, HEBP2, HIRA, HMGA2, HPN, ID2, IER2,
IGF2R, IGFBP4, IKBKE, INPPL1, ITGA3, ITGB2, JAG1, JCHAIN, KCNMA1, KCNN4, KCTD12, KDELR3, KDM5A, KIF14, KPNB1, KRT18, KRT19, KRT7, KRT8, LAMA3, LEPR, LGR5, LIMCH1, LMNB1, LONP1,
LTBP3, LTF, LYST, MAPKAPK3, MBOAT7, MDC1, MET, MFAP5, MFGE8, MICAL1, MICAL2, MMP12, MMP9, MNDA, MPO, MS4A3, NBEAL2, NISCH, NNMT, NUPR1, NXN, OXSR1, P2RY13, P4HB, PACSIN2,
PACSIN3, PADI2, PAPSS2, PARD3, PCK2, PDAP1, PDLIM7, PHLDA2, PIEZO1, PKN1, PLOD2, PLXND1, POSTN, PPDPF, PPL, PRG2, PRKACA, PROM1, PRTN3, PSIP1, PTGIS, PTK2, PTP4A3, PXDN, QPCT,
RAB27A, RAB3B, RAD23B, REPIN1, RETN, RGL2, RGS2, RGS4, RHOBTB3, RNASE2, RNASE3, RNF130, RRBP1, RXRA, SCARB2, SDC1, SDC4, SEL1L, SEMA3C, SERPINA1, SERPINE2, SH3YL1, SHMT2, SHTN1, SLC20A1,
SLC25A37, SLC38A1, SLC39A14, SLC3A1, SLC46A3, SLC5A6, SLC7A1, SPINT2, SPRED2, STX3, SULF1, SUN2, SVIL, SYNJ2, TACSTD2, TAF15, TBL1X, TCIRG1, TFPI2, TGFB1I1, TGM2, THBS2, TIMELESS, TLK2, TNFRSF11B,
TNFRSF12A, TNFSF10, TRIB1, TRIB2, TRIB3, TUBB6, UBE2S, UGT2B28, USP14, VOPP1, VTN, WSB1, XBP1, XPOT, YME1L1, ZNF580, ZNF586, ZNF91

Down-regulated or lower (249):
CD8A, HEY1, CTSE, GPC3, MSMB, PPARG, ADIPOQ, CYP1B1, MYCN, AKR1C1, CASP10, TSPAN7, ZMIZ1, UBL5, LGALS3BP, AOPEP, TSEN2, KRAS, KYNU, GPX2, OLFM1, SYT1, P2RX5, NELL2, TUBA1A,
GSTM3, AKR1C3, TSC22D3, VSNL1, BAALC, TF, CSGALNACT1, DPYSL2, RNASE6, FRZB, MN1, RGL1, MX2, FOXJ3, SIK1, PEG3, OSR2, PCP4, ECI2, IL1RN, ATF3, DPYSL3, STEAP1, PDE6D, CKS2,
MT1E, ZNF423, MOB4, HEY2, ASRGL1, CFI, ATP1B3, NEBL, MT1F, CYB5A, MT1X, CHRDL1, ADD3, FBXL12, GDE1, HMGCR, RGCC, MT1M, SMS, AHR, CDKN1B, RHOH, SERPINB6, TUBB3, CRABP1,
OPN3, SPARCL1, PRDX4, TMEM243, CCK, FYN, ANK2, NQO1, TUBB2A, GPM6B, PRDX1, EPB41L3, AKAP7, CLEC3B, LYPLA1, HSPA8, CFH, TUBB2B, IL15, RTN2, SYNM, TP53I3, TXNRD1, AKR1C2, RBM47,
DYNLL1, DUSP11, ALDH3A1, CREB1, MSLN, TIPARP, LAMP5, ADH5, PTHLH, PSMD10, CTSC, NTRK2, MTUS1, NEFH, DENND2D, EIF4A3, PELI1, DLX2, PPP1R13B, PIN1, FAM107A, SASH1, FOXF2, ADIRF, EDNRA,
ALDOC, IER3, AQP3, PTPRN2, PGC, CCL21, IRF1, PRKX, KLF10, DLC1, TXN, CLEC2B, ITGAE, PIK3C3, AKR1B10, AGR2, FAIM, A2M, SLC1A4, PCOLCE2, TRIM2, CSRP2, LPL, CDO1, SFTPB,
AKR1B1, TBX3, LMNA, NSG1, TOB2, RAPGEF2, DPT, LMO3, F3, GREB1, RGS5, HSPA1A, PIR, NPTX2, SKP1, NR0B1, ACTA2, CYP1A1, DRC9, NPY1R, HOXA5, FAH, PTN, MAP2K6, GAS1,
NREP, ARL3, HPGD, CCL2, FKBP1B, ATP6V1G1, SLC1A3, LPAR1, SFTPA2, TEX10, DYRK3, DAXX, FABP4, TMT1A, ANGPT1, CYP4B1, ATP1A2, IFI27, F13A1, PCSK5, LAP3, CXCR4, GOLT1B, MXRA7, SELENOP,
HSPB8, LIPA, ITGA4, MEIS1, MATN2, TPBG, CD9, IGF1, S100P, SCGB1A1, MLF1, PDGFD, FABP5, GSTA1, ZBTB18, CEMIP2, CES1, ARAP2, CD36, TIMP4, ADGRG2, STOM, CCN2, SYBU, PDLIM1,
TPPP3, RPA3, TMSB15A, ALDH1A3, BTG1, SNAI2, CSPG5, SORBS1, CCL8, SOD3, PPIF, PLTP, NRIP1, BTG2, MPZL2, PFKFB3, CXCL14, EGR2, TSKU, EGR3, APOLD1, PKP1, NKX2-1, CHST15
